# TOX (DataSet_01_332)

Organism: Homo sapiens
Source: KnockTF
Method: differential expression after knockdown or knockout of a transcription factor or cofactor; direction is not given

Most changed genes, in the source's order (500):
SRGN, CCR8, CHI3L2, CNTN4, GAB2, CXCL10, MIR223, FCRL4, CFD, TYROBP, HMOX1, CXCL3, SNAI2, DPEP1, ESRP1, IFIT3, GPR174, MIRLET7F1, GSTM2, CCR4, ACSM3, AMZ2P1, CD5, TOX, TMIGD2,
KLHDC7B, TMEM145, EID3, IL31RA, MIR568, IL18RAP, NTS, GPR162, IFIT1, CA9, KIF9, SH2D1A, SCARNA6, CPA3, AFAP1-AS1, GPA33, MIR16-2, CREB3L3, CILK1, PLAC8, JUP, CYB5D1, CD7, CTSW, CCL1,
BRSK1, BCAM, NAGPA, HSD17B14, HBEGF, ANAPC16, MIR153-2, HNRNPA1L2, HMGCS1, MIR3143, MRPS7, TM4SF1, SNORD138, CCNE1, IGLL1, GXYLT2, APLN, ZC3H6, ETV5, DSTNP2, ANKRD42, UROD, SWAP70, SREBF1, RAET1K,
ANO9, BCAS1, SNRPF, PDCL3, LANCL2, MT1G, TRUB1, CCDC34, LDLR, MYLIP, SPNS3, SNX32, MIR106B, ENPP3, RYR2, GALNT12, DNM1, MIR580, CYTL1, MIR320E, PRF1, CTSO, RSAD2, SPDYC, MIR93,
MIR301A, GPATCH4, GPATCH3, CLMB, MIR3162, VNN2, IFIT2, ANKRD52, SOSTDC1, KLHDC1, ZBTB20, REEP2, SLFN12L, DUSP10, LHPP, LHFPL5, VPS33A, F2R, SCARNA9, LZTFL1, EVPLL, MRPS28, CD69, ANKRD13C-DT, CRPPA,
TRIB3, MIR4324, MYO1G, MREG, PRRT2, SLIT1, AMT, RRS1, IRF2BP2, DDX4, LOC643201, RASGRP3, SCARNA10, MIRLET7A1, FJX1, HCST, TPSAB1, TCTN2, RPUSD1, NDRG1, CPPED1, SLPI, TXNDC17, MIR29C, CCNA2,
VMAC, TMEM204, TIMP2, SFXN2, ERN1, KEAP1, LMNB1, IFRD1, RECK, IFITM3, TESK2, TARBP1, DRAM2, ANKRD34C, MTVR2, MFAP1, SUSD3, HDAC5, STX3, SIGLEC12, HECTD3, RCOR2, NKD2, TET1, LMLN,
DBP, TREM2, TMEM126A, NOP16, CSF3R, GSDMB, FYB1, MZB1, SBF2, MTRNR2L3, TBK1, TMEM38A, TCP11L2, SNRPD1, DEPDC1B, SPATA2, HACE1, MIR628, LY9, KIF23, LRP5L, MIR4304, BBS5, LEF1, WDR77,
ZNF655, BAG1, RIPK3, MIR770, HERC3, GPR132, ANXA9, FBN1, MIRLET7D, SERINC5, KIF3B, POLR1F, MED11, EPHB6, IQCK, ABTB3, ANKRD13A, MON1A, SMAD7, DDX19A, GRAMD1C, MIR1913, CCNF, DHRS3, TSKS,
MKKS, IQSEC1, PTCH1, N4BP3, RASSF3, CD226, MRPL1, RPL14, NDC80, ATP13A4, ZNF117, TRAPPC6A, FOXJ1, LTV1, CFHR3, MIR543, RPS15AP10, RRAS, PLAG1, RPIA, UQCRHL, FADS3, KIF18A, AGBL3, TYW3,
RIMKLA, IL13, MT1L, ARHGAP31, RANBP1, SOAT2, FCRLA, RBM15B, BCCIP, XCL1, BIRC5, TRAPPC2L, GTSE1, DOK4, PPARA, MIR4310, MIR15B, HSPA4, CCDC159, MIR3911, MIR320D1, DENND11, RCBTB2, SARNP, NKAPP1,
ACSS2, NTSR1, CYTH4, RNASET2, MRM1, ZNF83, MIR32, MRTO4, CWC22, LRRC25, COMMD4, ANKZF1, PAN2, AFG1L, HPS6, KIF14, CYTIP, FGF18, FICD, CLYBL, YPEL3, TOMM40L, RBM19, BEST1, DKFZP586I1420,
CD1A, MIR197, CCL2, LCK, CDCA2, MSH6, MRPL35, DENND3, LOC728752, BMP10, UGT8, VSX2, MLKL, LRRC38, CD96, FGF9, LOC100130691, GTPBP4, KLHL24, DDR1, GOLGA1, NUDT19, ICAM2, CENPW, FEN1,
LINC02870, PLLP, DOCK11, MIR548A1, MIX23, ZNF385A, MVK, ARHGEF5, SCARNA15, SNX18, DTX1, KRABD2, TXNRD1, CTSA, LOC202181, CCDC62, KCTD19, PMAIP1, MIR523, ZNF470, IFI44L, KIF1C, MIR3165, RSRC2, TFE3,
RASAL1, KIF20B, ZNF354A, PLXDC1, OPRL1, CD247, IPO4, MAD2L1, DUS3L, MIR4309, STARD4, IAH1, PLXNB3, SPNS1, MIR494, SLC66A3, ITK, TRUB2, VCP, PELI2, DDX28, NEK11, FEM1A, KSR1, STXBP5,
COMMD9, MPDU1, TTC1, PSMC3IP, PIK3IP1, APOO, C19orf38, PKN3, ACY3, NAPSA, CDK2AP2, MT2A, CASZ1, SUPT3H, GIPR, DDX49, NASP, MIR191, BCRP3, LPAR5, TTC27, MPO, ZSCAN16, OIP5, PHAX,
EFHC1, MELK, MIR4263, PIERCE1, CD38, CSTA, RAP1GAP2, GLYATL3, TRIAP1, METTL8, EDN2, RETN, MCEE, SIGLEC15, ZP3, GPR84, GPR135, PNRC1, DHCR24, SAT1, PHF21A, MIR590, GEMIN5, GSTM5, GINS3,
OGN, BZW2, IFI44, SEPTIN1, AMDHD2, SRRD, MAK16, FLRT3, HMGCR, MIR4316, HSBP1, ANKMY2, LYAR, LOC730668, SPAG4, ESAM, SPNS2, TARBP2, SLC49A4, ZNF692, LOC653712, POU6F1, HEG1, IQGAP2, MIR17HG,
SOX14, TLR9, IFT38, MIR3685, RRP15, SIGLEC10, TMEM91, LPAR2, UNG, MIR4269, URM1, KRTAP5-3, EFNA3, LOC100129917, PRDM9, GRWD1, FASTKD2, MIPEP, AIG1, PNPT1, HNRNPM, CD72, TNRC6B, NPBWR2, GAL,
ALS2, SIK1, RNF44, EIF5B, STK36, PIPOX, MPHOSPH6, NLGN2, CRELD1, NOL11, CD37, S1PR1, FBXO28, FBXO40, UBXN11, PTCRA, KRT35, CST5, ARHGAP42, TOP3A, ZFP37, ADAMTSL4, UBE2M, TAL1, OXTR
